Set: CPC009 A375 6H-wortmannin-10.0
Species: Homo sapiens
Database: Enrichr library LINCS L1000 Chem Pert
Set type: genes differentially expressed after treatment with a drug or compound
Resource: https://clue.io/

Up-regulated or higher (55):
ABI2, ACTL8, ADAM28, AGO2, APOBR, APOE, APPBP2, ARID5B, CA14, CACNG4, CACNG5, CAPN10, CCDC106, CCL25, CEP72, CEP85, CETN1, CGGBP1, CHRNA3, CHRNG, CNMD, COPZ2, CYP2C9, CYP51A1, DOP1A,
EDEM2, EIF1AX, EPB41L3, ERAP1, ERG, FAIM, FFAR2, FZD1, GOLGB1, GTF2H2B, HDGFL3, HIGD1B, HNF4G, HSD17B11, HTR5A, IGSF9B, MPC2, NR0B1, NR0B2, PKP3, PMM2, POGLUT2, PTK2B, RHOV, SMC1A,
SPACA9, SYNGR3, TCERG1, TPI1, VAV3

Down-regulated or lower (40):
ADCK2, ADRA1A, AOAH, AP1S1, APOC4, ASPH, ATP6V0C, ATP8B2, ATXN1, CASKIN2, CD163, CDK10, CEACAM7, CNOT4, COPB2, CTTN, CYP1A1, DEFB1, ECEL1, GDI2, GP2, GRM5, GUSB, ITGA2, KCNK7,
KRT31, LGR5, LPGAT1, MYO1F, NPAS2, NUBP2, OR10J1, PARM1, PGRMC1, PLSCR1, PPP2R5D, PRB1, RADX, RRP8, TAPBPL
